# Tuberculous Meningitis Pediatric Patients GSE111459 1

Organism: Homo sapiens
Source: Enrichr library RNAseq Automatic GEO Signatures Human
Set type: genes differentially expressed between conditions of a GEO RNA-seq study

Up-regulated or higher (250):
CLU, ESAM, TUBB4B, KIF18B, TGFB1I1, DLG4, DAAM2, NEDD4L, E2F1, CDCA5, H4C9, RGS6, SAMD14, PKHD1L1, STON1, UNC13B, ELL2, LGALSL, HEXIM1, POR, LGALS1, RSU1, PEAR1, MAFG, ITGA2B,
PTX3, H2BC21, RAB32, MPO, FAM47E-STBD1, ABCA13, TPM4, OXCT2P1, PRTN3, CYSTM1, MERTK, INSR, HSPB1, TJP2, ABCC4, ELOVL7, RAD23B, AZU1, JMJD6, PTGS1, FHDC1, UCHL1, MED12L, EGF, PET100,
STON2, ABCC13, DAP, PGLYRP1, DAB2, RAB6B, CTDSPL, ENO1, BPI, LTF, INSL3, CA2, PBX1, CTSD, FAT2, GP6, STOM, ELANE, VCL, SPARC, SLC7A1, TPM1, FBN2, MPL, GALNT2,
CPEB4, APP, ACVR1B, RAP1GAP, MAOA, C3AR1, H2BC11, HDAC4, LY6G6E, H1-0, RP11-974F13.5, ABCC3, GP1BA, DLX6, PLP2, LANCL3, MMRN1, KIF4A, MLXIP, MAP1A, BMP6, XK, MEIS3P2, VSIG2, AFAP1L2,
PDGFA, PF4V1, LCN2, SMTN, ABLIM3, ANKRD9, ANO2, GPX1, ASAP2, PDE2A, CLTCL1, LRPAP1, RP11-115L11.1, AC011380.8, ADCY3, H4C8, PLXNB3, EGFL7, TUBA4A, GBA1, PARD3, PKM, SORT1, CDC42BPA, CD177,
SEMA6B, FHL1, HP, TLN1, RBMS1P1, IL1R1, ANO6, UBAP1, SH3PXD2B, LY6G6F, CLEC2L, DEFA4, ITGA7, CUX1, RRBP1, ENDOD1, CEACAM6, PCYT1B, CTNS, F2R, MEIS1, ARHGEF12, RETN, ITGA9, STAB1,
ERMAP, MFN2, THBS1, UBAC1, FKBP5, NT5DC2, ASGR2, CMTM5, NCAPH, MGST1, LAPTM4B, SMOX, HTRA3, GNAS, BEX3, TBC1D2, GADD45A, LIMS1, COLGALT1, AURKB, CEACAM8, KIF3C, CD163, ARG1, CTSA,
CALML4, RUFY1, KIAA0930, SUCNR1, NIBAN2, GPR84, TRPM2, BIRC5, LOC102723475, E2F7, LMNA, CYB5R1, ATG9A, ABCB6, GAPDH, MFSD2B, MYL9, ALAD, GAS2L1, SELP, ITGB3, CTSG, RHCE, HSPA1A, ILK,
ALOX12, MPIG6B, EHD3, YWHAH, GUCY1B1, SMIM3, TIMP1, ADAMTS2, MCEMP1, CHAC1, SAP30, H2AJ, SORBS1, LDLRAD3, GALNT14, PCSK6, TUBA1C, SLC26A6, LTBP1, GNG11, MMP8, SLC9A7P1, TMEM40, ADAMTS3, C1orf198,
TFDP1, ITGB5, H2BC8, SLC36A1, TSPAN9, QSOX1, VEPH1, MAFB, RGS16, PNKD, WASF3, TREML1, HSPA1B, CD63, ORM1, SLC8A3, ANLN, PARVB, CR1L, RHAG, HK1, MFAP3L, IFI27L2, SLC7A5, FERMT3

Down-regulated or lower (250):
ABHD15, PTPN4, PDE4DIP, SGPP1, ZNF736, ZBTB41, CCDC50, ZNF266, RNF216P1, ZFP14, TTC34, PURA, ZNF506, LBH, TRGJ2, HLA-DPB1, TMEM229B, G2E3, AGK, ANKRD44, GLS, TRNT1, PDCD4, PLEKHA1, CD244,
NMT2, ITGA4, KLF12, DMTF1, ZMYM1, THUMPD1, TGIF1, ACSM3, SEPSECS, AKT3, PRKCH, ZNF419, OTULIN, YAF2, TIGIT, SLC25A36, SKAP1, PAFAH2, RORA, CTSO, UST, TSLIG3B, RPS6KA5, NR1D2, CXCR6,
RTTN, TRAF5, SCML4, ZNF649, TTC39C, GPR183, CMTR2, CAMK2D, ZBTB20, P2RY10, HLA-DMB, SUPT3H, MFSD8, PDE4B, POLR3D, PARP15, TC2N, XPO4, PARP8, COG5, CD96, CLEC2D, CD6, STN1, TRIM4,
AKAP11, CHIC1, ZNF224, SNAPC3, TRGC1, CBLB, CNOT6L, SLC5A10, RELCH, RNASEH2B, N4BP2L1, SH3YL1, POLA2, ABCD2, WWP1, STAT4, GNPDA2, FMO5, CASK, NKTR, SLC38A1, ZC3H12D, CD28, FAM120C, BNIP3P41,
KLHDC2, CEP78, MSX2, CIITA, COA1, AKAP5, SLAMF1, BRWD1, ERVK3-1, GOLGA8B, ARL4C, CTHRC1P1, CYP2U1, SIDT1, AC093838.4, APOL3, GARRE1, ADK, ETNK1, RNF125, CDC42SE2, PDE7A, HLA-DQA1, GDF11, GPR174,
TXK, SLC4A7, ANKRD36, TRAC, SMURF2, ALG13, CLUHP3, SARM1, PPP1R16B, FBXL17, BBIP1, STIM2, SMAD3, GIMAP6, ZNF841, GUSBP2, RHOH, ADRB2, FNBP4, ARAP2, DDHD2, ZNF829, CTDSPL2, CD84, SAYSD1,
LANCL1, MAPK8, CASD1, ACVR2A, INTS6L, ZBTB25, UHRF2, FBXO25, TMEM161B, TRGJ1, DYRK2, PPP1R2, ANKRD36C, ATOSA, FMNL3, ZNF597, DENND11, ZDHHC14, NPAT, SYNJ2BP, CD2, ZBTB5, TMCO4, IL24, RP11-1023L17.1,
SP4, FCER1A, RP11-705C15.2, SETDB2, SLC66A3, SLC39A10, MDFIC, ANGEL2, RASGRP1, TESPA1, ADAM28, PATJ, POLR1HASP, ZMAT1, OXNAD1, TRDC, POGLUT1, VPS13C, PRKX, TP53RK, PCNX2, SNED1, KLRK1, PLCXD2, IKZF2,
ZNF528, NBPF15, ZNF891, PTCD2, ZNF493, SLAMF6, BUB3, TTC39B, TRDJ3, PYHIN1, ZRANB2, UBASH3A, RUFY3, PATZ1, MYBL1, LY9, HLA-DPA1, RNF216, GPR82, ANKAR, RPS23P6, TRBC1, AGO3, PTGER4, CD247,
LEPROTL1, EEIG1, OSBPL3, ZNRF2, CYSLTR2, GVINP1, FCRL3, MEX3C, RBMX, EVL, ERO1B, NLRC3, LPIN1, NT5DC1, ZDHHC21, TARBP1, KRR1, HLA-DQB1, ANKRD46, MALT1, CCDC141, ZNF461, CBR4, SLC25A32, KLHL22

Study: GSE111459
